CPC009 PC3 6H-BRD-K00313977-10.0
Homo sapiens, Enrichr library LINCS L1000 Chem Pert

Set type: genes differentially expressed after treatment with a drug or compound
Resource: https://clue.io/

Up-regulated or higher (6):
APOE ARHGAP33 ARHGAP35 C2orf72 CASP6 ITCH

Down-regulated or lower (9):
- CACNA1A (calcium voltage-gated channel subunit alpha1 A)
- DDX31 (DEAD-box helicase 31)
- DICER1 (dicer 1, ribonuclease III)
- HSPH1 (heat shock protein family H (Hsp110) member 1)
- MELK (maternal embryonic leucine zipper kinase)
- NOS3 (nitric oxide synthase 3)
- NUSAP1 (nucleolar and spindle associated protein 1)
- ZNF586 (zinc finger protein 586)
- ZSCAN12 (zinc finger and SCAN domain containing 12)
